AMD3100 T-cell acute lymphoblastic leukemia (T-ALL) cells GSE60367
Mus musculus, Enrichr library RNA-Seq Disease Gene and Drug Signatures from GEO

Study: GSE60367
Set type: genes differentially expressed between conditions of a GEO RNA-seq study
Resource: http://www.ncbi.nlm.nih.gov/geo/

Up-regulated or higher (497):
Bltp1, Aak1, Aars1, Abca2, Abhd2, Acap1, Actb, Actg1, Actn1, Actr3, Adam19, Adnp, Aff1, Aff3, Ago2, Ahcyl2, Ahdc1, Akap13, Akna, Ankrd11, Ankrd17, Ankrd44, Apobec3, Arf3, Arhgap45,
Arhgdib, Arhgef1, Arhgef2, Arid1a, Arid1b, Arid2, Arl4c, Arpp21, Ash1l, Asns, Atf4, Atf5, Atf7ip, Atp11b, Atp13a3, Atp2a3, Atp8a1, Atp8b4, Atxn2l, AW822252, B2m, B4galnt1, Bcl11b, Bcl2, Bcl2l11,
Birc6, Bmp2k, Bptf, Brd4, Btg1, Calm1, Camk4, Cbfb, Cbl, Cbx5, Ccnd2, Ccnd3, Ccng1, Ccni, Ccr4, Ccr9, Cd164, Cd47, Cd53, Cd8a, Cd8b1, Cdc25b, Cdc42se1, Cdk12, Cdk6,
Celf1, Celf2, Celsr1, Cfl1, Chd2, Chd3, Chd4, Chd8, Chd9, Chpt1, Cic, Clic4, Cmip, Cmtm7, Cnn2, Col15a1, Coro1a, Cpa3, Crebbp, Csnk1a1, Ctsd, Cux1, Cyfip2, Nopchap1, Dcaf7,
Dcp2, Ddx17, Ddx6, Dennd1b, Diaph1, Dnah8, Dnm2, Dnmt3a, Dock10, Dock11, Dock2, Dock8, Dusp11, Dync1h1, Edem1, Eef1b2, Eef2, Eif1, Eif2s2, Eif3c, Eif3f, Eif4g3, Elf4, Elk4, Entpd5,
Ep300, Ep400, Eprs1, Erbin, Esyt1, Ets1, Fam107b, Fam168b, Fau, Fgd4, Flna, Fmnl1, Foxo3, Foxp1, Fryl, Ftl1, Fyb1, Gata3, Gatad2b, Gm10275, Gm14681, Gm15427, Hectd4, Trgv1, Gm17131,
Gm17132, Gm28439, Gm29216, Gm37515, Gm42669, Gm42785, Gm42927, Gm45038, Rpl36-ps12, Gm8624, Gvin4, Gm9794, Grap2, Grk2, Gse1, Gsk3b, Gzma, H2-D1, H2-K1, H2ax, Hcfc1, Hdac4, Hdac7, Helz, Hipk1,
HIST1H2AP, Hivep3, Hnrnpul1, Hp1bp3, Iars1, Ifngr1, Igf2, Igfbp4, Ikzf1, Ikzf2, Ikzf3, Il2ra, Il2rb, Il2rg, Ino80d, Iqgap1, Itga4, Itgae, Itgal, Itgb7, Itk, Itm2b, Itpr2, Jade2, Jak1,
Jund, Kansl1, Kat6a, Kcnab2, Kdm2a, Kdm6b, Kit, Klf13, Kmt2a, Kmt2c, Kmt2d, Kmt2e, Knl1, Laptm5, Larp4b, Lef1, Limd2, Lin7c, Lmo4, Lnpep, Lpp, Lsp1, Lta4h, Ly6d, Macf1,
Map4k4, Marcks, Mark2, Maz, Mbd6, Mbnl1, Mdm4, Mdn1, Med1, Med13, Med14, Mef2d, Mex3a, Midn, Mier1, Miga1, Ms4a6b, Msi2, Msn, mt-Atp6, mt-Co2, mt-Co3, mt-Cytb, mt-Nd1, mt-Nd2,
mt-Nd3, mt-Nd4, mt-Nd4l, mt-Nd5, mt-Nd6, Mthfd2, Mxd4, Myb, Mycbp2, Myh9, Ncoa6, Ncor1, Ncor2, Ndufb2, Nedd4, Nfat5, Nfatc1, Nfatc2, Nin, Nipbl, Nop53, Notch1, Notch3, Nr3c1, Nsd1,
Nsd2, Nsd3, Nucks1, Numa1, Nup210, Nup214, Ogt, Osbpl8, Pabpc1, Pabpc4, Padi2, Pafah1b1, Pag1, Pak2, Pan3, Parvg, Patz1, Pbrm1, Pcbp2, Pdcd6ip, Pde3b, Pds5a, Pecam1, Pfn1, Phc3,
Phip, Pim1, Pitpnc1, Plec, Polr2a, Pom121, Pou2f1, Ppm1h, Ppp1r16b, Ppp1r9b, Ppp2r5a, Ppp3ca, Prdm2, Prex2, Prkacb, Prkca, Prkd2, Prpf8, Prr12, Prrc2a, Prrc2b, Prrc2c, Psap, Ptbp3, Pten,
Ptp4a2, Ptprc, Purb, Pxn, R3hdm1, Rab10, Rab11b, Rab11fip1, Rab8b, Rac2, Rapgef2, Raver1, Rbbp6, Rbms1, Rc3h1, Rc3h2, Rcc2, Rfx7, Rhoh, Rlim, Rnaset2b, Rnf213, Rnf38, Rock1, Rpl10,
Rpl10a, Rpl11, Rpl12, Rpl13, Rpl13a, Rpl14, Rpl17, Rpl18, Rpl23a, Rpl24, Rpl27, Rpl27a, Rpl28, Rpl30, Rpl35a, Rpl36a, Rpl37a, Rpl37rt, Rpl39, Rpl4, Rpl6, Rpl9, Rplp2, Rps10, Rps13,
Rps15a, Rps16, Rps19, Rps2-ps10, Rps25, Rps27, Rps27a, Rps29, Rps6, Rps7, Rps8, Rps9, Rpsa-ps10, Rtn3, Runx1, S100a4, Saraf, Sars1, Satb1, Selplg, Sema4a, Sema4d, Sesn3, Setd1b, Setd5,
Setd7, Setx, Sf1, Shisa5, Shmt2, Sipa1l1, Slc16a1, Slc38a1, Slc38a2, Slc3a2, Slc7a1, Slc7a5, Slc9a9, Smarcc1, Smc4, Smg1, Soat1, Socs1, Son, Sox4, Sp1, Sp100, Sp110, Spen, Spint2,
Spn, Sptbn1, Srcap, Srrm2, Ssbp3, Ssh2, St8sia1, Stk10, Stk4, Sun2, Sytl3, Tacc1, Tagln2, Taok1, Tap2, Tapbp, Tbl1xr1, Tcf12, Tcf3, Tcof1, Trgc2, Trgc4, Tet3, Tgfb1, Themis,
Thrap3, Tle5, Tln1, Tmem72, Tmsb4x, Tnik, Tnrc6b, Tnrc6c, Top1, Tox, Tpt1, Trac, Trbc1, Trbv19, Trgv2, Trib3, Trp53inp1, Tspan9, Ttyh3, Tubb5, Tulp4, Ube2c, Ube2d3, Ube3a, Ubn2,
Ubr4, Utrn, Vim, Vps13b, Wasf2, Wdr26, Wdr89, Wipf1, Wls, Wnk1, Xrn1, Ylpm1, Zdhhc21, Zdhhc8, Zfp36l2, Zfp488, Zfp652, Zfp91, Zmat3, Zmiz1, Zmiz2, Zfp292

Down-regulated or lower (498):
Idi1-ps1, Rpl21, Uba52, Umps, Srsf6, Fubp1, Rpl14-ps1, Atp5mc3, Rps2, Cdk2ap1, Hdac1, Pdia6, Vcp, Hspa5, Myc, Dnajc9, Agfg1, Atp5pb, Ranbp1, Mpzl2, Cox4i1, Nucleolin, Acaca, Swi5, Fads2,
Rack1, Rps16-ps2, Fkbp1a, Gclm, Calu, Park7, Gm13237, Ldlr, Gm28438, Shmt1, Ctnnb1, Pcna, Mtrnr2l7, Nt5dc2, Gapdh, Calm3, Gm15500, Lrig1, Uba2, Tra2b, Hnrnpa2b1, Psmc3, Ezr, Zap70, Smarce1,
Bzw2, Mtf2, Eef1d, Uck2, Dut, Ahcy, Lig1, Fabp5, Ppp1ccb, Aldoa, Tardbp, Txn1, Rps24, Ighm, Gm11223, Rpa1, Abcg1, Gm9531, Acaa2, Prdx1, Ewsr1, Fh1, Nono, Rpl18a, Cyp51,
Myh10, Fdft1, Rps15a-ps7, Srebf1, Chchd3, Polr2b, Ppp1cc, H2bc11, Anp32a, Gm13611, Blmh, Mns1, Eif4a1, Snrpd1, Srrt, Slc25a5, Arpc3, Mia2, Csnk1g2, Atp5if1, Akr1c13, Sae1, St13, Acsl3, Tcf7,
Rps17, Abcf2, Hnrnpll, Atp5f1b, Hcls1, Pa2g4, Eif3i, Ly6e, Atp5f1a, Rpl35, P4hb, Ifi204, Dek, Ptges3, Nup205, Mcm2, Selenop, Gm2223, Sdha, Rpl17-ps5, Fasn, Adsl, Raly, Rad21, Ywhaq,
Tubb4b, Gspt1, Metap2, Eif3a, Acat2, Ppm1g, Rpn1, Ubb, Rpsa, Prmt5, Cdc6, Idi1, Dhcr24, Clta, Eftud2, Stmn1, Impdh2, Ddb1, Gm6863, Eif4h, Anp32e, Gm4204, Rab27a, Stard4, Tpi1,
Khdc1a, Pgam1, Ptcra, Ran, Mcm5, Morf4l2, Ubc, Anxa11, Supt16, Rpl23, Rbmxl1, Hk1, Cdv3, Pkm, Trim28, Fbln1, Hnrnpm, Mcm10, Cd3g, Cct8, Prelid1, Cyb5b, Smc1a, Rpl8, Ybx3,
Rpl27-ps3, Nrarp, Gm10123, H2bc12, Tfdp1, Fabp4, Arf1, Paics, Ppp1ca, Cdh1, Lamb1, Hnrnph1, Lss, Nap1l1, Rpl3, Pdap1, Rbbp4, Gfra1, Scd1, Fen1, H1f0, Ebna1bp2, H2bc18, Pola1, Cul3,
Pgk1, Fkbp3, Alyref, Mybbp1a, Rras2, Dhx15, Gnb1, Sumo3, Gm4735, Ybx1, Tcp1, Rab8a, Rhoa, Trbc2, Nsun2, Eef1a1, Maged1, Ncaph2, Mif, Ppia, Etf1, Skp1, H2-Q2, Uhrf1, Sem1,
Cct7, Atp5f1c, Gm7206, Phb2, Srsf5, Gm6136, Prdx2, Pdgfrb, U2af2, Kpnb1, Rps20, Gm12254, Ywhae, Acly, Mcub, Ruvbl1, H3c13, H2ac5-ps, Cdc20, Mcm4, Rpl30-ps9, Hmgn2, Casp3, Ube2n, Gm8355,
Mcm6, Zfp207, Ak2, Gpx4, Gm10288, Gart, Lsm4, Immt, Erhrt-ps, Psmd12, Ptpn6, Hnrnpk, Tmed5, Coxfa4, Ahcyl, Rpl36a-ps3, Rpl36a-ps2, Rpl36a-ps1, Sec61b, Psma4, Ddx39a, Ppp2ca, Ccar1, Hint1, Myl12a, Rpl36, Npm1,
H2az2, Hnrnpf, Hmgn5, Dusp10, Dap, Ccna2, Cse1l, Gpr83, H4c12, Tnfrsf8, Rpl17-ps9, Stc1, Smc3, Eif4b, H3c15, Rps4x, Ehd4, Nans, Rps3, Psmc1, Rad23b, Kpna2, Parp1, Eif2s1, Kars1,
Psip1, Rps12, Mcm3, Jun, Scd2, Prim1, Srp54a, Insig1, Mat2a, Trbv20, H3c6, Ptma, Strap, Hyou1, Got2, Mlec, Abcf1, Slc11a2, Gmps, Tuba1b, Hnrnpc, H4c4, Snu13, Ssrp1, Eif3h,
Apex1, Ddx39b, Cdk4, Pcbp1, Nudc, Lrrc59, Odc1, Hnrnpa1, Rbm3, Eif4g1, Pgd, Ndrg1, Eif4a3, Mcm7, Psmd7, Fbl-ps2, Nme2, Mtch1, Sf3b2, Psmc4, Prmt7, Dlg1, Cops3, Fkbp4, Ptbp1,
Eno1, Mthfd1, Psmd1, Rfc1, Ttyh2, Eif3l, Timm23, Elovl6, Hspd1, H3c2, Tkt, H2az1, Srsf3, Mafb, Stip1, Hnrnpl, Nop58, Rpl19, Rars1, Cct5, Slc25a4, Eif5a, Gm10175, Eif3b, Srsf2,
Uaca, Gm7536, Scn2b, Mndal, Aco2, Slfn2, Hdlbp, Hmgn1, Gm21596, Anapc5, Srebf2, Srsf1, Cul1, Rpl10a-ps1, Aacs, Pdia3, Cd3d, Endou, Grb10, Gm9843, Sqle, Psma6, Rpl26, Calr, Hspa4,
Serbp1, Rps6-ps4, Fads1, Mtap, Gm28661, Gdi2, Tmpo, Hnrnpu, Phb1, Msh2, Hmga1, Psma1, Ywhah, Ddx1, Cct3, Xrcc6, Nolc1, Sf3b3, Hnrnpab, Rrm1, Nme1, Akr1a1, Cox7b, Eif1ax, Lck,
Pcnp, Psmd2, Sod1, Kctd12, Dntt, Rrm2, Exoc7, Tfrc, Aldh1b1, Nasp, Snrpb, Rpl23a-ps3, Cd24a, Psma7, Rplp0, Akt1, Prpf19, Hnrnpa3, Bsg, Atp6-ps, Dnmt1, Ldha, Snx5, Dlst, Cnbp,
Uqcrc1, Morf4l1, Rsl1d1, Rpl5, Rpl7, Abce1, Rps12-ps3, Rpl7a, Mdh2, Oxct1, Hsp90b1, Mdh1, Prmt1, Bzw1, Gm4617, Dbi, Hsp90aa1, Rrp1, Ipo5, Psma2, Canx, Rbbp7, Rbm17, H3f3a, Smo,
Rps3a1, Eif5, Hmgcs1, Rpl41, Hmgcr, Tuba1a, Dhx9, Rpl28-ps1, Eif4a-ps4, Fus, Rpl15-ps3, H2ac10, Hspa8, Coro2a, C1qbp, Cd3e, Gnas, Ifi211, Cox6a1, Hsp90ab1, Fdps
